# CPC004 VCAP 24H-epitestosterone-10.0

Organism: Homo sapiens
Source: Enrichr library LINCS L1000 Chem Pert
Set type: genes differentially expressed after treatment with a drug or compound
Resource: https://clue.io/

Up-regulated or higher (8):
- ALOX5AP (arachidonate 5-lipoxygenase activating protein)
- ATN1 (atrophin 1)
- ATP2B1 (ATPase plasma membrane Ca2+ transporting 1)
- CAPN10 (calpain 10)
- DNAJB4 (DnaJ heat shock protein family (Hsp40) member B4)
- LIMCH1 (LIM and calponin homology domains 1)
- LSM14A (LSM14A mRNA processing body assembly factor)
- PKIG (cAMP-dependent protein kinase inhibitor gamma)

Down-regulated or lower (41):
- ABHD2 (abhydrolase domain containing 2, acylglycerol lipase)
- ADAM5 (ADAM metallopeptidase domain 5 (pseudogene))
- ADGRE3 (adhesion G protein-coupled receptor E3)
- ANKRD27 (ankyrin repeat domain 27)
- ARHGEF40 (Rho guanine nucleotide exchange factor 40)
- BAD (BCL2 associated agonist of cell death)
- CD47 (CD47 molecule)
- CDH18 (cadherin 18)
- CDKL5 (cyclin dependent kinase like 5)
- CES3 (carboxylesterase 3)
- DBN1 (drebrin 1)
- DEGS1 (delta 4-desaturase, sphingolipid 1)
- DUSP3 (dual specificity phosphatase 3)
- EFCAB14 (EF-hand calcium binding domain 14)
- FERMT2 (FERM domain containing kindlin 2)
- FRAT1 (FRAT regulator of Wnt signaling pathway 1)
- FRAT2 (FRAT regulator of Wnt signaling pathway 2)
- FXYD3 (FXYD domain containing ion transport regulator 3)
- GABRG2 (gamma-aminobutyric acid type A receptor subunit gamma2)
- GK (glycerol kinase)
- GPATCH3 (G-patch domain containing 3)
- GUCY1A2 (guanylate cyclase 1 soluble subunit alpha 2)
- IKBKE (inhibitor of nuclear factor kappa B kinase subunit epsilon)
- ILK (integrin linked kinase)
- ITGB5 (integrin subunit beta 5)
- KIFBP (kinesin family binding protein)
- LSR (lipolysis stimulated lipoprotein receptor)
- MYL9 (myosin light chain 9)
- NHLRC2 (NHL repeat containing 2)
- OXCT1 (3-oxoacid CoA-transferase 1)
- P4HA2 (prolyl 4-hydroxylase subunit alpha 2)
- PKLR (pyruvate kinase L/R)
- PRAMEF11 (PRAME family member 11)
- PRAMEF12 (PRAME family member 12)
- PSME2 (proteasome activator subunit 2)
- RRP12 (ribosomal RNA processing 12 homolog)
- SKIC2 (SKI2 subunit of superkiller complex)
- SMNDC1 (survival motor neuron domain containing 1)
- STAT5B (signal transducer and activator of transcription 5B)
- TIMM17B (translocase of inner mitochondrial membrane 17B)
- ZC2HC1C (zinc finger C2HC-type containing 1C)
